Gene set: Type-I-Interferons Decimation Antiviral Onset GSE84037 1
Species: Mus musculus
Database: Enrichr library RNAseq Automatic GEO Signatures Mouse
Study: GSE84037
Set type: genes differentially expressed between conditions of a GEO RNA-seq study

Up-regulated or higher (250):
Igkv1-110, Igkv2-109, Armcx3, Oas1a, Creld2, Hdlbp, Ssr2, Nfxl1, Lgals9, Qtrt2, Mxd1, Stk39, Jchain, Dhdds, Ssr3, Ighv1-64, Igkv4-74, Igkv17-127, Irgm2, Soat2, H13, Hbs1l, Entpd1, Mapk6, Pdia4,
Ifi208, Rnf185, Slc7a5, Klf7, Aldh1l2, Peli1, Igkv4-80, Igkv4-61, Ifi213, Cd5, Gbp6, Isg15, Igkv12-44, Larp1b, Impdh1, Igkv10-96, Isg20, Igkv16-104, Leprotl1, Slfn1, Cd28, Cd3d, Papss1, Ccpg1, Gbp9,
Dnajb9, Tent5a, Ehd4, Cd8b1, Utrn, Ly6c1, Trafd1, Lratd2, Uba5, BC094916, Igkv4-57, Ets2, Ccnd2, Glipr2, Pycr1, Tmem39a, Irf7, Ifi204, Cth, Phf10, Smchd1, Slc7a3, Ighv1-30, Ifi35, 9930111J21Rik2,
Hspa5, Lman1, Xaf1, Manf, Sec63, Edem2, Ifit1bl1, Igtp, Cd8a, Ifi206, Trim30a, Gvin4, Slc3a2, Bst2, Ell2, Atp10a, Parp10, Slfn9, Calu, Parp14, Klrc1, Fndc3a, Irgm1, Sec24d, Cers6,
Mx1, Tubb6, Serinc5, Ighv1-82, Slc35b1, H2-T24, Bach1, Ddx24, Vegfa, Nkg7, Trim30d, Igkv14-111, Nars1, Ms4a4b, Herpud1, Cyb5r1, Nmral1, Ms4a6b, Edem1, Nrp1, Dnajb11, Dtx3l, Igkv4-72, Sdc3, Gpt2,
Cmpk2, Eif2ak2, Vps54, Fndc3b, Rsad2, Pik3cg, AI607873, Trbc2, Ifi211, Asns, Dennd5b, Fkbp11, Trp53inp1, Oasl1, Ascc3, Prkcq, Cd274, Slfn5, Cpeb3, Gvin2, Bhlha15, Selplg, Derl1, Mcoln2, Ifitm3,
Gzmb, Cd6, Plpp5, Rhob, Sec23b, Ccdc186, Prf1, Oas3, Lgals3bp, Marchf5, Oasl2, Cgas, Zbp1, Arf4, Ifi44, Rtp4, Ifi47, Hspa13, Niban1, Kdelr2, Gzma, Tnfsf10, Stard5, Sec61a1, Mcoln3,
Xpot, Tmem248, Srpra, Il18rap, Ergic1, Slfn8, Nbas, Sel1l, Rigi, Ighv1-85, Ly6c2, Hid1, Phf11d, Srprb, Slc30a7, Eprs1, Itk, Sft2d2, Parp9, Vsir, Ubxn4, Rsbn1, Igkv8-30, Dhx58, Prkch,
Ggta1, Sdc1, Ak7, Ube2j1, Or2v1, Ssr1, AW011738, Clptm1l, Ide, Yipf6, Klrk1, Ltbp1, Eaf2, Mknk1, Atf3, Ccdc47, Stt3a, Igkc, Saraf, Igkv4-59, Cers2, Atp8b4, Usp18, Top1, Slc7a11,
Rabggta, Ighm, Tg, Ccrl2, Mia2, Hsp90b1, Mcfd2, Ipcef1, Tgfbr1, Ica1, Ckap4, Parp12, Lrrc59, Aldh18a1, Zbtb38, Trac, Herc6, Tiparp, Mbnl2, Oas2, Gm12250, Eif4ebp1, Edem3, Igkv1-135, Ero1a

Down-regulated or lower (250):
Abca3, Ahr, Aicda, Akr7a5, Aldh2, Anp32a, Arhgap17, Arhgap24, Arhgap4, Atp2a3, B3gnt5, Bank1, Batf, Bckdha, Bcl11a, Bcl2a1b, Bcl2a1d, Bend5, Bin1, Blk, Blvrb, Bmp2k, Bmyc, Btg1, Btla,
Ca2, Capg, Capzb, Card11, Casp6, Ccdc50, Ccni, Ccr6, Ccr7, Cd180, Cd19, Cd22, Cd300lf, Cd37, Cd38, Cd40, Cd52, Cd72, Cd74, Cd79a, Cd79b, Cd83, Cd86, Ceacam1, Cfp,
Chst10, Cib1, Ciita, Clta, Cnn2, Cnpy3, Cnr2, Coq8a, Coro1a, Coro1b, Cotl1, Crem, Ctsh, Ctso, Cxcr5, Cyb561a3, Cyba, Dhcr24, Dnase1l3, Dnase2a, Dnm3, Efhd2, Ell3, Emid1, Evl,
Fads1, Fah, Fam117b, Fcer2a, Fcmr, Fcrla, Fcrl1, Fmnl3, Fth1, Fuca1, Fut8, Gga2, Gimap5, Gm2a, Gm3055, Gnpda1, Gns, Gpcpd1, Gpr171, Grap, Grb2, Grhpr, Grip2, Grn, Gsn, Gstt2,
Gypc, H2-Aa, H2-Ab1, H2-DMa, H2-DMb1, H2-DMb2, H2-Eb1, H2-Eb2, H2-Oa, H2-Ob, Haao, Havcr1, Hbb-bt, Hcls1, Hdac10, Hexa, Hpse, Hs3st1, Hsd17b11, Hvcn1, Ifi30, Ifngr2, Ighd, Inpp5f, Irag2,
Irf2bp2, Irf5, Bri3, Jdp2, Kel, Klhl24, Kmo, Lactb, Lbh, Limd2, Lipg, Litaf, Lmo4, Lpar2, Lpxn, Lsp1, Lta, Ltb, Ly6d, Ly86, Lyl1, Lyn, Mef2c, Mical1, Ms4a1,
Mta3, Psap, Mtmr14, Myo1e, Napsa, Narf, Ncf1, Ncf2, Ncf4, Nedd4, Nfkbie, Cnp, Nucb2, Nxpe2, Osgep, Pank2, Parp3, Pdcd4, Pdlim1, Pecam1, Phactr2, Phc2, Phf19, Plaur, Plbd1,
Pld4, Plekha2, Plekho1, Plin3, Plpp1, Pold4, Ppfibp2, Ppm1m, Mbp, Prkcd, Prxl2a, Ptk2, Ptpn6, Rab30, Rac2, Rasgef1b, Rasgrp2, Rcsd1, Retreg3, Rassf4, Ripor2, Rnf144a, Rubcn, Ryr1, Sash3,
Sbk1, Cd36, Scd1, Scd2, Scpep1, Sesn1, Sh3bgrl3, Sh3bp5, Siglecg, Sirpa, Slc25a19, Slc66a2, Lat2, Smim14, Snn, Snx25, Sorl1, Sp140, Spib, Add1, Sri, Stard4, Stat6, Stx7, Susd1,
Susd3, Swap70, Tgfb1, Tifa, Tle5, Tlr1, Tmem131l, Tmem229b, Tmem243, Tmem64, Tmsb10, Tnfrsf13c, Lcp1, Trabd2b, Traf1, Twf2, Txndc16, Uap1l1, Ugdh, Unc119b, Unc93b1, Wnt10a, Zc3h12d, Zdhhc13
